# CPC008 A549 6H-BRD-K66634822-10.0

Organism: Homo sapiens
Source: Enrichr library LINCS L1000 Chem Pert
Set type: genes differentially expressed after treatment with a drug or compound
Resource: https://clue.io/

Up-regulated or higher (32):
- DNAH3 (dynein axonemal heavy chain 3)
- CLCNKB (chloride voltage-gated channel Kb)
- IL16 (interleukin 16)
- ATP2B3 (ATPase plasma membrane Ca2+ transporting 3)
- LHCGR (luteinizing hormone/choriogonadotropin receptor)
- AAGAB (alpha and gamma adaptin binding protein)
- NR0B2 (nuclear receptor subfamily 0 group B member 2)
- ACAA2 (acetyl-CoA acyltransferase 2)
- DTL (denticleless E3 ubiquitin protein ligase adapter)
- ERG (ETS transcription factor ERG)
- ATN1 (atrophin 1)
- DKFZP434A062 (uncharacterized LOC26102)
- KRIT1 (KRIT1 ankyrin repeat containing)
- HUS1 (HUS1 checkpoint clamp component)
- B4GALT4 (beta-1,4-galactosyltransferase 4)
- CXCL2 (C-X-C motif chemokine ligand 2)
- GABRQ (gamma-aminobutyric acid type A receptor subunit theta)
- RFNG (RFNG O-fucosylpeptide 3-beta-N-acetylglucosaminyltransferase)
- CRBN (cereblon)
- CLIP1 (CAP-Gly domain containing linker protein 1)
- NABP1 (nucleic acid binding protein 1)
- CALY (calcyon neuron specific vesicular protein)
- ABCB9 (ATP binding cassette subfamily B member 9)
- C6orf62 (chromosome 6 open reading frame 62)
- ASF1A (anti-silencing function 1A histone chaperone)
- PPP1R26 (protein phosphatase 1 regulatory subunit 26)
- ZNF329 (zinc finger protein 329)
- RASGRF1 (Ras protein specific guanine nucleotide releasing factor 1)
- LONP2 (lon peptidase 2, peroxisomal)
- FERMT2 (FERM domain containing kindlin 2)
- RNF34 (ring finger protein 34)
- ITGA2B (integrin subunit alpha 2b)

Down-regulated or lower (36):
UBR5 DLG5 IDS ARHGAP33 ZP2 CEP85 ZNF84 APOBEC3G IL1B ZNHIT1 POLR1HASP CD46 PCM1 ZNF839 YWHAQ CX3CR1 OXSM CRYZ ZRSR2 ZPBP HNRNPH2 FOXO4 COG7 RFX5 NR1I2
APOOL PPID CTTN CAMSAP2 JADE2 TNFRSF4 AMBN FAM13A ASMT EGFR AMBP
